Set: Influenza A_mouse_lung, 3 days post-infection_GSE57452_microbe:310
Species: Mus musculus
Database: Enrichr library Microbe Perturbations from GEO
Study: GSE57452
Set type: genes differentially expressed after infection
Resource: http://www.ncbi.nlm.nih.gov/geo/

Up-regulated or higher (397):
Mgp Ifitm2 Rgs1 Rigi Thbs1 Ifitm6 Gpnmb Mindy3 Fbxl5 Phf11d Mx2 Irgm2 Gbp4 Themis2 Ifit1 Trim30b Csf1 Ets2 Laptm4a Saa3 Trim30d Plbd1 Gvin2 Chi3l1 Ifrd1
Acod1 Hif1a Tgm2 C3 Rsad2 S100a8 Timm23 Fcgr4 Msrb1 Ifit3 Hmgb2 Ifit3b Fgr Tgif1 Cldn25 Gbp2 Fxyd5 Cd33 Herc6 Snap23 Jaml Cpeb2 Rnf19b Gsr Ctla2a
S100a11 Ifih1 Lilrb4b Nampt Fcgr1 Pilra Ccl4 C3ar1 Mxd1 Arrdc3 Cxcl15 Gpr171 Dynlt1a IL1F9 Snord3a Oas1a Irf7 Ifng Slc15a3 Esd 6330407A03Rik Igsf6 Wfdc17 Atp5me Txn1
Sprr2f Pla2g7 Rnf213 Rps27a Npc2 Ccrl2 Sprr2a2 Isg15 Spp1 Cnih4 Gpr141 Tnf Lmnb1 Trib1 Fgl2 Ifi211 Arpc3 Rps12 Sat1 Basp1 Ptgs2 Rpl32l Ndufs4 Wsb1 Psmb6
Plac8 Cox7c-ps1 Cd14 Ms4a6b Gcnt2 Atp5f1e Casp4 Csprs Casp1 Cfb Pglyrp1 Epsti1 Klra2 Spcs1 Ifi205 S100a6 Tgfbi Irgm1 Gbp7 Tmed2 Ms4a4a S100a4 Zfand5 Daxx Ssh2
Tarm1 Srgn Samhd1 Gbp3 Rn4.5s Rpl34-ps1 Psca Sprr2d Sp140l2 Micos10 Ccl2 Psmb9 Myo1f Slc20a1 Cstb Gadd45a Ftl1 Hcar2 Gm12250 Psma7 Cd69 Gm5150 Mlkl Clec4e Nfkbiz
P2ry13 AW112010 Kmo Cst3 Ly6c1 Cxcl3 H1f2 Ctss Xist H2-Q6 Cers6 Rps27rt Ctsz Lilra6 Gadd45b Ppbp Mpeg1 Cxcl10 Glrx Cybb Ifitm3 Apod Nupr1 LOC100038947 C5ar1
Csf2rb Atp5mj Ifi30 Rab7 Mmp8 Bcl2a1d Trim25 Gm10684 Snora31 Clec4a3 Tlr13 Ndufc2 Tyrobp H2-T24 Oser1 Fpr2 Cd44 Litaf Mx1 Hdc Atox1 Oas2 Klrb1b Mmp9 Cxcl2
Milr1 Cox17 Ppt1 Il1b Rps24 Hbb-b1 Hbb-bt Lgmn Gbp11 Tex30 Cript Aif1 Ifit2 Tmbim4 Plin2 Ccr5 Ifi44 Entpd1 Ifitm1 Pdcd10 Ndufb7 Atp5mk Ms4a6d Cd86 Cd274
Nfkbia Pde7b Gpr65 Nlrp3 Tap1 Dusp1 Ly6i Ndufa1 Grina Atf3 Lyn Malsu1 Ssr3 Zbp1 Cd63 Cd300ld Gpx1 Cdkn1a Dynlt2b Cox7a2 Resf1 Bhlhe40 Alox5ap Retnlg Il1r2
Il1rn Skap2 Ifi47 Rtp4 Ptp4a1 Pnp Pnp2 Slamf7 Cxcl9 Eif2ak2 Rnf149 Lcn2 Isg20 Grn Cd300lf Bcl2a1a Apobec1 Xaf1 Il1a Stat1 Myd88 Sdcbp Inhba Hspa5 Lamp2
Lst1 Il13ra1 Phf11a H3f3b Ier3 Prpf38a Plaur Sap30 Slfn4 Ctsc Cox7b Arpc5 Slfn1 Psma5 Ccl9 Tor3a Lgals3bp Oasl1 Trafd1 Slfn8 Irf1 Clec4d Anxa1 Capza2 Plek
Lyz2 Trim30a Ccr2 Mrpl33 Ptafr Fcer1g Csf3r Picalm Slfn2 Cd68 Slc3a2 Cxcr2 Eloc Tlr2 Nt5c3 Tra2b Trem1 Fcgr3 Osm Agbl5 Gm5148 Ccl6 Lilrb4a A530040E14Rik Ly6a
Egr2 Pfdn5 Psma6 Rpl9 Cops9 Gm4832 Mir22 Rap1b Nfil3 Parp14 Ifi27l2a Ppa1 Psmb8 Rpl17 Cox6c Gbp5 Gzma Gyg1 Ccl3 Slc7a11 Tgtp1 Stk38l Gda Gbp9 Cstdc4
Stat2 Parp12 Gm13363 Ms4a6c Lrg1 Clec7a Slpi Rgs2 Iigp1b Arln Sec61g Dram2 Ifi209 AB124611 Rel Usp18 Gdap10 Coxfa4l3 S100a9 Gzmb Xcl1 Ctsl Oasl2 Psma2 BC028528
Psma3 Hp Ms4a4c Oas3 Ddx60 Mrgpra2a Marcks Cyba Cd52 Anpep Gla Ifi213 AI607873 Psme2 Mcemp1 Sem1 Asprv1 Sirpd Sparc Psmb7 Bst2 Sppl2a

Down-regulated or lower (203):
Foxo1, Rpl18, Serbp1, Ear12, Ddx17, Ddx21, S1pr1, H2-DMb2, Eif5b, Nop53, Snord35b, H2ac23, Hspd1, Hnrnpd, Tmem11, Tcf7, Dynlrb1, Ube2j1, Cd2, Idh3g, Eeig1, Cgnl1, Fkbp4, HIST1H2AP, Eef2,
Gimap1, Hnrnph3, Rac2, H2-Ob, Stmn1, Snora44, Cd79a, Chd4, Dgka, Hnrnpu, Thy1, Tnfrsf13c, Dnajc9, Cd3g, Snord49b, Map4k2, Anp32a, Bank1, AY036118, Kif1c, Prkacb, Anp32e, Pfn1, Akap8, Rag1,
Tmod3, Ngp, Lbh, Rs5-8s1, Add3, Atic, Trp53, Eif3f, Cd81, Baz1b, Tmem39a, Nfatc3, Rpl8, Plet1, Ikzf1, Pabpc1, Ywhaz, Scgb1a1, Ubap2, H4c3, Smc3, Rps15, Ptp4a2, Foxp1, Cd79b,
Rasgrp2, Tubb5, Cd3e, Cyp2f2, Strbp, Hnrnpul2, Gtf2i, Cnot1, Ear10, Gm8580, Eif4b, Ptp4a3, Wipf1, Mns1, Satb1, Nudc, Bub3, Ear1, Rpl4, Snrnp70, Acbd3, Dctn3, Coro1a, Ei24, Alox15,
Lamtor2, Sh3kbp1, Dnajc7, Lef1, Bpifb1, Fn1, Clk2, Kif21b, Tagln2, Ccm2, Sh3bgrl3, Hnrnpf, Reg3g, Rrp1, Ddx46, Set, Ccdc38, Chd3, Hsph1, Anp32b, Eef1g, Sfpq, Hnrnpab, Arhgef1, Lsp1,
Pax5, Cbr2, Stip1, Jak1, Uba52, Prg4, Sdhc, Septin1, Ldb1, Cnot3, St6gal1, Gatad2b, Chtf8, Rtcb, H2ac22, Msn, H2ac7, Hnrnpa1, Selenow, Snord32a, Nol8, Srpk1, Kbtbd11, Fcmr, Eif3a,
Ptms, Psme3, Znhit6, Pdrg1, Fam78a, Iglc3, Rbm17, Bhlhe41, Cd37, Rpl29, Scgb3a1, Bpifa1, Smurf2, Ssrp1, Map3k1, Rpl18a, Fli1, Swap70, Il4i1b, Scarna17, Fam3c, Scgb3a2, Chp1, Hsp90ab1, Gm5643,
Ltb, Cyb561a3, Ccnd2, Bcl11a, H4c4, Add1, Septin11, Rbm25, Mtss1, Ets1, Cd19, Gimap4, Dctn5, Pdcd4, Cd8b1, Taf15, Cdc123, Clca1, Rpl28, Aldh1a1, Creb1, Luc7l3, Hp1bp3, Mark2, Fbl,
H4c2, Hey1, Septin9
